Gene list: CPC006 SW620 6H-BRD-K10705233-40.0
Species: Homo sapiens
Database: Enrichr library LINCS L1000 Chem Pert
Set type: genes differentially expressed after treatment with a drug or compound
Resource: https://clue.io/

Up-regulated or higher (55):
- PTK2B (protein tyrosine kinase 2 beta)
- CENPN (centromere protein N)
- STUM (stum, mechanosensory transduction mediator homolog)
- SLC27A3 (solute carrier family 27 member 3)
- SNCA (synuclein alpha)
- AAK1 (AP2 associated kinase 1)
- L1CAM (L1 cell adhesion molecule)
- GRID2 (glutamate ionotropic receptor delta type subunit 2)
- DNAI2 (dynein axonemal intermediate chain 2)
- PCDH7 (protocadherin 7)
- CDHR1 (cadherin related family member 1)
- GUF1 (GTP binding elongation factor GUF1)
- BCAP29 (B cell receptor associated protein 29)
- ENTREP3 (endosomal transmembrane epsin interactor 3)
- DYNC2LI1 (dynein cytoplasmic 2 light intermediate chain 1)
- EPS8L1 (EPS8 signaling adaptor L1)
- C1QB (complement C1q B chain)
- TUBB6 (tubulin beta 6 class V)
- C5 (complement C5)
- HLTF (helicase like transcription factor)
- FERRY3 (FERRY endosomal RAB5 effector complex subunit 3)
- CPA4 (carboxypeptidase A4)
- HLF (HLF transcription factor, PAR bZIP family member)
- ZNF148 (zinc finger protein 148)
- AKT3 (AKT serine/threonine kinase 3)
- CDC40 (cell division cycle 40)
- SMC1A (structural maintenance of chromosomes 1A)
- DNASE2 (deoxyribonuclease 2, lysosomal)
- HSD17B11 (hydroxysteroid 17-beta dehydrogenase 11)
- CBLL1 (Cbl proto-oncogene like 1)
- EDA (ectodysplasin A)
- CCL25 (C-C motif chemokine ligand 25)
- VPS26C (VPS26 endosomal protein sorting factor C)
- CD55 (CD55 molecule (Cromer blood group))
- C1QA (complement C1q A chain)
- CAPN10 (calpain 10)
- RRN3 (RNA polymerase I transcription factor RRN3)
- HEBP1 (heme binding protein 1)
- TCERG1 (transcription elongation regulator 1)
- MAPKBP1 (mitogen-activated protein kinase binding protein 1)
- SH3BP5 (SH3 domain binding protein 5)
- ESR1 (estrogen receptor 1)
- EIF4B (eukaryotic translation initiation factor 4B)
- IGKC (immunoglobulin kappa constant)
- ARHGEF3 (Rho guanine nucleotide exchange factor 3)
- ERLIN1 (ER lipid raft associated 1)
- CTF1 (cardiotrophin 1)
- CYLD (CYLD lysine 63 deubiquitinase)
- ASRGL1 (asparaginase and isoaspartyl peptidase 1)
- ANK2 (ankyrin 2)
- WDR83OS (WD repeat domain 83 opposite strand)
- ADH5 (alcohol dehydrogenase 5 (class III), chi polypeptide)
- ASGR1 (asialoglycoprotein receptor 1)
- GRIK1 (glutamate ionotropic receptor kainate type subunit 1)
- ARID1A (AT-rich interaction domain 1A)

Down-regulated or lower (27):
CCDC30, CD40, COG7, CYP11A1, DAXX, DFFB, EED, ENDOU, FRMD4A, HSPH1, IGF2BP2, IGHM, IKZF1, ITM2B, KCTD12, KIF18B, KRT31, LMX1B, MPP3, NPR1, NPR2, PCLAF, PIGF, SOX11, TIMM17B,
TSPAN4, ZNF586
